# ITGB1

Organism: Homo sapiens
Source: Harmonizome dataset LINCS L1000 CMAP CRISPR Knockout Consensus Signatures
Set type: gene perturbation
Association: gene-gene associations by differential expression of gene A following perturbation of gene B
Measurement: gene expression by L1000 assay

integrin, beta 1 (fibronectin receptor, beta polypeptide, antigen CD29 includes MDF2, MSK12). Integrins are heterodimeric proteins made up of alpha and beta subunits. At least 18 alpha and 8 beta subunits have been described in mammals. Integrin family members are membrane receptors involved in cell adhesion and recognition in a variety of processes including embryogenesis, hemostasis, tissue repair, immune response and metastatic diffusion of tumor cells. This gene encodes a beta subunit. Multiple alternatively spliced transcript variants which encode different protein isoforms have been found for this gene. [provided by RefSeq, Jul 2008] (NCBI Entrez Gene Database, 3688)

Increased expression (250):
RPS4Y1, CSTA, STK10, FABP7, CA12, NUSAP1, KRT5, CEMIP, GPM6B, CHI3L2, TMEM45A, HEY1, SERPINA3, PRR7, KRT6A, FCGBP, S100A7, EGLN3, HS2ST1, MAP2K6, PI3, OCRL, SERPINB3, POSTN, LY6D,
SERPINB4, SPINK5, RUBCNL, RARRES1, TUBB2A, CXCL5, NTRK2, FAR2, LSM5, IKBKE, KRT14, TXNDC9, NRN1, POLE2, TUBB2B, KDM5D, RPA3, ZIC1, RELB, CXCL14, S100A2, KCNJ2, LORICRIN, COL3A1, BCL11A,
COL1A2, SLC16A1, ALDH5A1, SPRR1B, AQP3, LXN, TMEM14A, GATM, EIF1AY, CALML5, SDHAF3, COCH, LTF, HPGD, CXCL8, ZNF589, NTS, THY1, CHI3L1, KRT1, SRGN, MEN1, PDE4B, CLCA1, IL1R2,
MOXD1, PKP1, TRIM29, ADORA2B, SLC6A8, CLEC2B, PADI2, CD59, KRT2, LYZ, FRZB, S100B, KRT15, UBE2N, LCP2, ROBO1, F12, NELL2, PTPRZ1, CRYBG1, BBOX1, MAOB, CLDN10, CALML3, TMEM158,
FABP5, DOK5, CDH3, GJA1, ADM, CSRP3, ALG6, SKP1, CETN2, ANGEL2, KRT13, NETO2, B4GALT6, GSTA4, FOXC1, IFT52, SUB1, GPATCH8, COG2, DHRS3, ADH5, ASB13, TMEM168, KRT23, ACSBG1,
DDX11, FGFR1, CD83, ALDH1A3, MSMO1, SIRT3, STEAP1, LYPD3, SLC22A4, EAPP, HMGN4, PEX2, CNN3, LMNB1, AGT, TCN1, ARID4A, LTBP1, LANCL1, FERMT1, PKIA, FAM234B, DRC9, SULT1B1, ACAT2,
MAD2L1, KRT16, SPRR2B, DCK, ACP6, ANXA2P2, TRMT2B, GFAP, JAG1, CCL20, CD248, COL2A1, GAD1, SLC47A1, LCK, CHP2, HCLS1, RGCC, MAGEH1, AHCYL2, GYPC, IL1RAP, RBM3, HAL, IRAG2,
MARCHF3, ENOPH1, RPP40, NDUFAF4, DSG3, KRT6B, SRI, SELENOP, TSPAN7, COXFA4L2, SPRR3, UGT2B17, ACADM, ENO2, APOC1, ZFAND1, DLD, APOC2, ARHGEF9, LCP1, SPIB, SPRR1A, SUSD4, NCK1, ALDH9A1,
GNAO1, PHACTR1, CRIPT, ST3GAL6, EEF1AKMT3, PIP, CYFIP1, SPTSSA, EIF4E, PTPRN2, BPIFA1, TDP2, AQP9, CLCA4, NPIPB3, RPS5, PLPBP, GGH, CYTL1, AKAP12, CDH6, CD200, RAPSN, LARS1, UBE2NL,
MS4A1, POPDC3, THAP12, HOXB7, IDH3A, TAGLN, CDH2, SRSF6, HSPA2, YWHAZ, NMU, ACOT7, COMMD8, PSMD10, EPCIP, CENPE, NDN, RCAN1, MREG, MMP12, RAD23B, COPS4, SEMA5A, CXCL12, NUDT21

Decreased expression (249):
AREG KRT7 FIS1 GNAS DNAJA3 LY6E PLAAT3 KRT18 EPCAM GPX3 CXCL11 CXCL10 XIC CASP10 SLIT2 CDR2L IRS1 CDCA4 IFI44L PHACTR2 NXN IFIT1 RHOD PLXNB2 BMP2
TFPI2 ADAMTS1 MN1 AMOTL2 SMAD7 IL7R IFIT3 GULP1 GNA11 KRT8 ETS2 TNS3 ZDHHC11 LDOC1 AMIGO2 ATF3 BRD4 MBL2 LIMCH1 VEGFC BST2 ZBTB16 MAP7 RNASE1 AMDHD2
FOLR1 CXCL9 ST18 UBA1 CSGALNACT1 RSAD2 TUBA4A TNFRSF12A TSC22D2 GSN NT5E ADH1B STIP1 TGM2 JUP CLDN4 DUSP5 SMAD3 COL10A1 COQ8A TOX3 CCL8 PRSS8 AGR2 CDA
SERPING1 DCN MAPKAPK5 TNNT1 INPP4B DYNLL1 ANXA3 NKX2-1 SIL1 PLAU ZBED2 CTNNAL1 OAS3 MX1 CLGN ABHD4 EGR1 DPT MFAP5 PCK1 LGALS3BP IDO1 ELF4 PNMA8A LMNA
RBPMS FNDC3B ZBTB38 LAPTM4B CDC34 APOA1 COL14A1 ELK3 SLC38A1 PPL ACTN4 DEPTOR CAVIN1 KIF5B TICAM1 ENPP2 FSTL3 XAF1 CCNA2 GMPR CCR2 DRAP1 QPRT WASHC4 LRIG1
IKZF1 PIEZO1 SKIC2 SFRP1 PDGFRA ENPP1 KANK2 ADGRF5 LRP5 L1CAM IL6 ALDOB LEPROT GNG11 TMBIM1 SLC31A2 S100A12 PDGFRL ADCY9 TPSAB1 CTSD C2CD2 NUPR1 CLDN3 CNOT7
MT2A CRISP3 ACADVL MGLL BBX MPRIP AFF1 E2F2 CLDN1 F13A1 SPR CFH PDXDC1 MITF SLC19A2 MLXIP STK25 LONP1 PDPK1 EDNRA BASP1 CDKN1A ACSL1 GTPBP2 SERPINB8
STX4 RAD23A MECOM RIPK4 TGFB1 CDIPT GOLGA2 AP1M2 FUT9 CRIP2 TNIP1 NEAT1 GAS6 AOX1 TIMM22 TM4SF4 FAM50A ANKRD11 P4HTM MX2 NUMA1 SETD5 SCPEP1 NELL1 RIN2
GALNT3 MPST TMEM248 SFRP4 PUM1 COMP AKR1C3 SLC39A14 ISG15 TSPAN4 TMPRSS4 KEAP1 MVP CAPN1 PROCR CLIC5 BRD2 CTSZ GBA1LP MYRF ITPR3 LAMB1 FKBP2 TUFM CD163
ABCA8 CHD4 AHCYL1 SMARCC2 BAZ2B CDKN1C HSP90AB1 GUSB ABAT MGRN1 FOSL1 DUSP7 CEBPB GGT1 ZNF91 TNFRSF10B IGHMBP2 GABRE GRN CFB KCTD5 MT1G PRKCSH MT1H

Link: https://ncbi.nlm.nih.gov/gene/3688
